# TSPAN9

Organism: Homo sapiens
Source: Harmonizome dataset LINCS L1000 CMAP CRISPR Knockout Consensus Signatures
Set type: gene perturbation
Association: gene-gene associations by differential expression of gene A following perturbation of gene B
Measurement: gene expression by L1000 assay

tetraspanin 9. The protein encoded by this gene is a member of the transmembrane 4 superfamily, also known as the tetraspanin family. Most of these members are cell-surface proteins that are characterized by the presence of four hydrophobic domains. The proteins mediate signal transduction events that play a role in the regulation of cell development, activation, growth and motility. Alternatively spliced transcripts encoding the same protein have been identified. [provided by RefSeq, Nov 2009] (NCBI Entrez Gene Database, 10867)

Increased expression (250):
DNAJA3, PRDX2, LUM, KDM5D, HPGD, ZDHHC6, CPA3, EIF1AY, H1-0, CD36, STON1, DPYSL3, AURKB, PBX1, JCHAIN, MMP1, C7, LMO3, BIRC5, NR2F1, ADH1B, PLN, HOPX, FASN, EIF5A,
ZNF589, ASF1B, KIF20A, ALCAM, RAPSN, SRSF1, COL3A1, PTGIS, SPARC, LMNB1, NQO2, ANXA6, GSTT1, RXRA, DACH1, ANOS1, HBB, BCHE, FOXM1, PUF60, IGF1, SFTPA2, MTMR11, CDC7, IMPA2,
ZBTB20, SOX11, ALDH3A2, MMP2, RNASEH2A, PDIA3, SRP9, CCNB1, NELL2, NTS, CDC25B, PDLIM3, GINS1, SLC37A4, HADHA, DEPDC1, TNS1, TYRP1, TRMT5, RAD23B, SLC2A4RG, OIP5, HMG20B, DLGAP5, CCNF,
RNASE1, TMEM158, CDC20, PSRC1, FXYD6, FANCG, MFAP2, LSM5, EDNRB, DHCR7, NES, FUT1, LMNB2, NUCKS1, ID4, ANKS1B, PPA2, BST2, SAMSN1, SLC35E2B, KIF18B, RPS4Y1, OLFM4, MYH11, ALG8,
IARS2, COL1A2, VPS72, SNX7, MEX3D, POSTN, GTSE1, SALL2, GAL, IPO9, FHL1, THYN1, HMGB1, KIFC1, CBR4, B3GNT1, OLFM1, ASPN, SCD, PAK1, EIF4EBP1, CD300A, CEP15, GLOD4, HMGN2,
CD320, TROAP, USP7, MYL9, FBP1, DCXR, RAD23A, GANAB, RPS6KA2, LGALS13, PAFAH1B1, NCAPD2, GSTA4, HYOU1, CCR2, GPAA1, FCER1A, PXMP2, COL4A3, CDCA4, LCP1, PCK2, NCKIPSD, SLCO1B3, MOXD1,
KYAT3, NSD2, CCDC47, ZNF22, CCNA2, PPP3CB, CLC, GIMAP6, PTBP1, PRIM1, LSM2, CACNA2D2, RARRES2, PTH2R, H1-10, HMBS, TENT4A, SNRPA, HMGN5, SLC6A8, CBR3, SUB1, CDCA3, TECR, FKBP10,
CIRBP, ATP5F1D, FCN3, EXOSC10, CADPS2, DHFR, HMGB3, FSTL1, ATRAID, IL13RA2, UNC13B, TLR4, TCFL5, ASPM, PNPLA6, PLA2G4A, CCNL2, PAN2, DPAGT1, QTRT1, KIF4A, ACSL5, TARDBP, NRN1, INTS3,
THOC6, LIG1, SLIT2, HNRNPA3, ALOX5, TK1, ICMT, HSDL2, NUP85, RTL8C, NEIL3, ZDHHC4, MMP3, GNAS, NDUFB6, TMEM204, GCDH, SLC25A15, MYBL1, NELFB, HPF1, LST1, TAGLN, SPDL1, CTSK,
SHMT1, NUCB1, NDNF, LMOD1, NCAPD3, POLD3, NEBL, MRPL58, TNIK, SULF1, ANP32E, CCND2, ALDOC, GGCT, ECI1, PRUNE2, HGF, CEP55, SDC1, ADGRF5, SFTPC, GNPAT, ACADVL, LINC00339, NDUFC1

Decreased expression (250):
CXCL8, HSPA1A, PROM1, TIMM22, DEFB1, S100A9, ALDH1A1, SYNGR3, SERPINB2, GPRC5A, LCN2, IFI27, SIK1, PEG10, SGK1, SAT1, PERP, CSTA, NEU1, HSPA2, TGFA, DKK1, SCGB2A1, RGCC, CDKN1A,
C3, TNFAIP3, FTH1, BTG1, PPP1R15A, GADD45A, BIK, CYP1A1, ATF3, CA12, KRT23, DNAJC6, F2RL1, H1-2, NT5E, JUNB, TNFSF10, CYP1B1, HSPH1, SLPI, PHLDA2, SERPINA5, KLK11, STK39, FOXD1,
TRIM29, EYA2, TPPP3, IER5, MAP1LC3B, MICB, HMOX1, WFDC2, SCPEP1, LBH, AREG, TUFT1, IPO13, SLC31A2, CLU, TIPARP, DUSP10, MUC5B, YPEL5, LAMB1, STC1, CRISP3, KYNU, PLK2, FOSB,
KRT14, TSPAN1, PLEKHB2, ISG15, ANXA1, UBE2L6, P2RX5, BASP1, LITAF, MX1, BAMBI, RELB, PARP12, FHL2, ZMAT3, COCH, OSR2, DNAJC2, APOD, PSCA, CXCL1, CNOT4, RAB9A, DDIT3, C3orf52,
KRT15, YRDC, FN1, CRYAB, SOD2, KLF4, ISG20, XIC, CTSD, UPK1B, PTK2B, KLHL24, SERPINA1, TNFRSF10B, DNAJB1, KRT19, SPAG1, RAB11FIP1, MVP, WASL, SPATS2L, MAFF, OFD1, FABP5, PTHLH,
MYOF, HSPA4L, BPGM, STK17A, NUPR1, GALC, PRAME, CCL20, GRB7, S100A2, PLAUR, F3, KRT13, PLLP, TBC1D8, GSN, LAMA3, PTK2, NRIP3, GRN, LIMS1, VAMP8, CPM, MAFB, AKR1C2,
NDRG1, CLTB, HTRA1, MGLL, YBX3, ADM, MIR22HG, MITF, AKAP9, GPNMB, RARRES1, COTL1, USP3, PMAIP1, GPR137B, HSPA8, ZNF394, CAST, BTG2, CSRP2, FGB, KLF6, CYB5R1, SOX4, KRT6A,
RALB, S100A8, SWAP70, RHCG, COBL, DDX3X, SNHG32, DEPTOR, ARMCX3, CCN2, P4HA2, LGALS9, SLC12A2, TM4SF1, ABCG2, ASAP2, USP9X, STATH, COQ10B, FGFR3, TFPI2, COG7, SPAG9, DUSP14, RCAN1,
SP100, JAK1, SMURF1, FXYD2, BCL3, ASRGL1, LEF1, DNAJB9, PUDP, KRT5, IL1B, EPCAM, MYO5A, TOB1, TCN1, GCNT3, RRAGD, KRT81, COL9A3, UCP2, HSPA6, PLAAT4, NCALD, TICAM1, INPP4B,
AFF1, CAMK2N1, HOMER1, S100A14, SMC1A, KLF2, PDZD8, EIF5, ZFP36, LMO2, UBE2B, ATP6V1F, CDK7, SERPINH1, IL18, BCAS1, TACSTD2, CLDN10, AKR1C1, EMX2, ELF3, GSR, H2BC12, PRSS23, RRAD

Link: https://ncbi.nlm.nih.gov/gene/10867
